Organism: Mus musculus (genes given as human orthologs)
Source: ChEA3 benchmark signatures
Content: genes that go up after a single transcription factor is knocked out, knocked down or overexpressed (GEO study)

Genes (240):
ACO2, ACOT6, ACOT9, ADGRG1, ADIPOR1, AHSP, ALDH1A1, ANXA5, ARHGAP39, ATP5F1E, ATP6V0C, ATP6V1F, BCCIP, BLOC1S2, BORCS5, BUD31, C1QTNF12, C5AR1, CADPS2, CASP8, CBX6, CCDC107, CCNL1, CD74, CENPS,
CHFR, CISH, CITED2, CNDP2, COA3, COPS8, CREB3, CRLF2, CST3, CTBP1, CTPS1, CTSG, CTTN, D2HGDH, DAP, DCTPP1, DDB1, DHX57, DLG3, DNAH11, DOCK2, DUSP1, DUSP5, ECH1, EGR1,
EHBP1, EIF3F, EIF4A2, ELMOD3, FABP5, FAM120AOS, FAM219B, FBXL14, FBXO9, FCF1, FNBP1, FOS, FOXO4, FUS, GATA2, GBP7, GDPD3, GLO1, GLTP, GNG12, GON4L, GPC1, GSTA4, HDDC2, HEXA,
HINT1, HINT2, HLF, HMGB3, HMGN3, HNRNPUL2, HSCB, HSP90AB1, HYI, IER3, IFI44, IFI44L, IGHG3, INAFM1, INO80C, IQGAP2, IRAK3, JUND, KANSL2, KDELR1, KHK, KMT2A, KRT18, KXD1, LAMTOR4,
LARP1, LPAR6, LRWD1, LST1, MACF1, MAK16, MAN2A2, MANSC1, MARS1, MED7, MICAL3, MOB3A, MPO, MRPS18C, MRPS22, MTARC2, MYL10, MYL6, NAP1L1, NDUFA13, NDUFA2, NDUFA6, NDUFB11, NDUFB9, NFYC,
NLRC5, NNT, NOP53, NR1I3, NUP62, ORC6, PACS1, PAQR7, PCBD1, PEBP1, PGPEP1, PHACTR4, PIGP, PINK1, PLAAT3, PLEC, POLR2B, POLR3GL, PPIB, PPIL4, PREB, PRICKLE1, PROS1, PSMA8, PSMB10,
PSMB9, PSTPIP1, RALB, RBMXL1, RBPMS2, RGS1, RNASE6, RNF126, RPL13, RPL13A, RPL14, RPL23A, RPL28, RPL3, RPL35, RPL41, RPLP0, RPLP2, RPS29, S100A11, S100A5, SARS1, SASH1, SELP, SFXN3,
SLC2A1, SLC35E2A, SLC35E3, SLC36A4, SLC39A11, SMIM7, SNAP47, SNHG5, SNHG6, SNRNP27, SNRPB, SPCS3, SPIB, SPPL3, SPSB4, SRP9, STK10, SYCE2, TBC1D2B, TBCB, TCF20, TDP2, TEFM, TEK, TFE3,
TFEC, TFR2, TGM2, TIGD3, TIMMDC1, TK1, TMA7, TMCO6, TMEM170B, TMEM80, TMSB4X, TMX4, TNFRSF13C, TNIP1, TOMM34, TPM3, TRIM65, TRMT112, TSPAN33, UBALD2, UBC, UBL7, UBTF, UPF1, UQCC5,
UROD, USF2, USP11, VIM, WDR3, WDR7, XIST, XRCC5, YAF2, YWHAH, ZFC3H1, ZFP36, ZMPSTE24, ZNF18, ZNHIT1

Experiment: TET2 KO MOUSE GSE27816 CREEDSID GENE 456 UP
